Gene list: Low-Complexity Hnrnpg Co-Transcriptional Pausing GSE114311 1
Species: Homo sapiens
Database: Enrichr library RNAseq Automatic GEO Signatures Human
Study: GSE114311
Set type: genes differentially expressed between conditions of a GEO RNA-seq study

Up-regulated or higher (250):
ABCA13 AC000367.1 AC005042.2 AC005822.1 AC006042.8 AC007325.3 AC008565.1 AC023491.1 AC090286.2 AC093642.5 AC109631.1 ACRV1 ACSBG1 ACTA2 ACTG1P3 ADAMTSL3 ADCY10P1 AF111168.1 AL023806.1 ALG11 ANKAR ANKRD36BP2 AP002962.1 APOL4 AQP11
ASS1P2 ASTN2 ATAD2 ATP10B ATP1B1P1 ATP9B BDP1 BLOC1S6 BP-2171C21.6 BRD9 C4orf36 CALB1 CCDC174 CCDC80 CEP170P1 CEP72 CFAP54 CFLAR CHMP4BP1 COL19A1 COL28A1 COL8A1 CTC-471F3.5 CTD-2179L22.1 CTD-2554C21.2
CUBN CXCR6 CYP3A5 CYSLTR1 DDX50P1 DNAH1 DNHD1 DRC4 EEF1A1P3 EEF1A1P30 EID3 EIF2S2P4 FAM151B FAM20A FAM228B FAM241A FKBP11 FRK FSIP2 FTCD FTH1P3 FTO GBP5 GCNA GNRHR2
GON4L GPRASP1 GRAMD4P3 GS1-115G20.2 GSG1 GTF2IP12 GYG2P1 HDAC1P2 HLA-DQA1 HNRNPA1P54 HNRNPA1P70 HNRNPA3P14 HNRNPA3P6 HTN1 HTN3 IL16 INTU KCNE4 KCNJ13 KCNJ6 KIAA1328 KIAA2012 KLHL33 KPNA5 KRT18P15
KRT18P18 KRT18P31 KRT18P4 KRT8P39 KYNU LCORL LDHAL6CP LPAL2 LRRC37A3 LRRC37B MACROD2 MAPK6P3 MIER1 MIPOL1 MISFA MLH3 MORC4 MROH7-TTC4 MYLK3 NBPF26 NEDD4 NEGR1 NEXN NFE2L3P1 NOPCHAP1
NPIPB4 NPM1P9 NRDE2 ODF2L OR2H2 ORC4 OVOS2P PARP15 PCDHA4 PCNPP1 PDZD2 PMS2P3 PNRC2P1 POLN POM121L7P POMZP3 PPP1R8P1 PPP2R3A PRMT1P1 PRR4 QRSL1P1 RALGAPA1P1 RASEF RBMX2P3 RC3H1
REDIC1 RGPD5 RGPD8 RP11-102M11.1 RP11-1070B7.3 RP11-117N2.2 RP11-161H23.10 RP11-162G10.1 RP11-176H8.1 RP11-18B3.2 RP11-198M15.1 RP11-1H15.1 RP11-216N14.7 RP11-278C7.1 RP11-366M4.11 RP11-371A22.1 RP11-456J20.1 RP11-456P18.2 RP11-57K17.1 RP4-756H11.5 RP5-867C24.1 RPA4 RPAP2 RPL14P1 RPL4P6
RPL7P46 RPL7P49 RPS6P25 RPSAP13 RPSAP16 RRN3P1 RUFY2 SACK1A SALL4P7 SEC14L1P1 SEPTIN14P12 SERBP1P3 SHISA9 SKINT1L SMAD2 SMARCE1P1 SMG1P4 SMG1P6 SNRPCP19 SOD2 SPDYE1 SPDYE16 SPDYE2 SPDYE2B SPDYE5
SPDYE6 STAG3L2 STAG3L3 STAG3L5P STK3 SUDS3P1 SUGT1P2 SULT1B1 SUMO4 SYCP3 TAF1D TBC1D8 TBC1D8B TCEA1P4 TICRR TIGD1 TMEM212 TMEM266 TMEM45A TPM3P7 TRAPPC12 TRIM22 TTN TULP4 TYRO3P
TYW1B UBE2V1P1 ULK4 UNC80 WDPCP WDR74 WHAMM XKR9 XRRA1 ZBED6 ZC3H11D ZDHHC15 ZFAT ZFP91-CNTF ZNF154 ZNF407 ZNF460 ZNF483 ZNF638 ZNF670-ZNF695 ZNF680P1 ZNF782 ZNF788P ZNF80 ZRSR2

Down-regulated or lower (250):
RPL7, PA2G4, MT-ATP6, HOXD13, MARCKSL1, PGAM1, RPS4X, MT-CO1, TSPYL1, ATP5PO, RBMX, PPIA, MT-ND6, SOD1, TXN, TMED10, ARF1, PEF1, ALDOA, SLC25A5, PARK7, MT-ND5, SEPHS2, TUBA1C, JTB,
PCBP1, HNRNPA1, RPS18, DEGS1, PGRMC1, COX5A, POLR2A, UQCRH, CSTB, MT-ND2, NDUFS5, EI24, AKR1B1, EIF1, RPL10, DYNLL1, PRDX1, PRELID1, TMBIM6, TPT1, PSAP, LSM4, DNAJA1, INSIG1, MT-ND1,
ATF4, PPP1CC, PRDX3, TYMS, NPC2, COX6A1, SLC35B2, RPL15, ENO1, COX6B1, MTPN, COPZ1, MT-CO3, H3-3B, ATP5MC2, RACK1, GNB1, SSRP1, TRMT112, PKM, KLHDC3, COX7C, ATP5MC3, RPL19, RPL6,
RPS27A, RPL31, RPS3, SLC25A3, PRPS1, SNRPC, CFL1, CAPNS1, TEX261, RPS16, TOMM6, PDIA3, RPS3A, H3-3A, RPL10A, ZNF664, RPS7, VDAC2, SSR2, SLC39A7, BANF1, HSD17B10, CNBP, CCT4, DUSP3,
RPS27, PEBP1, MRFAP1, TUBG1, RPL26, STOML2, TSPAN3, HSP90AB1, TMSB10, PSMB1, RPL34, HINT1, LAMP2, RPL5, TSC22D3, PRDX6, C1QBP, COX4I1, PDIA4, RPS8, RPL11, RPS13, RPL29, DCAF7, SUPT4H1,
MTCH2, MRPL51, RPL35A, BTF3, MT-CYB, GAPDH, FTH1, PFN1, ATP5PF, ECHS1, DHCR24, UBL7, ATP1A1, GOT2, UBA1, TCP1, TUBA1B, PARP1, PSMB5, TAGLN2, ATP5PB, GLUL, LAPTM4A, PTP4A1, MAGED1,
AHSA1, COX7B, ACTB, GLO1, RPL36A, RPS11, DYNLRB1, RAN, SUMO2, RPL9, PPIB, UBA52, VKORC1, RPL39, PRDX4, HNRNPF, RPL8, PRDX2, ACTR2, PDIA6, SRP9, LDHA, CKS1B, MT-ND4, MT-CO2,
CHTF8, APEX1, LAPTM4B, SLC1A5, LDHB, RPSA, MYL6, HDGF, PERP, EEF1G, EIF4H, GDI1, LTAP1, CD63, MT-ND3, SRSF2, CDC20, PTMA, RPL30, PGK1, RPS6, FKBP1A, TIMCC, RPN1, RPL37A,
CD99, RHOA, CALM3, ACTG1, PPT1, RPL12, TUBB, MRPL37, RPLP0, HSPE1, BEX3, SCD, SLC39A1, RPS10, ATP5F1B, EIF5A, SOX4, NDUFB10, GANAB, PSMB3, POLDIP2, RPS20, RPS17, GNG10, SZRD1,
MT-ND4L, RPL37, ATP5F1E, B2M, IDH3B, ALKBH5, KCTD12, MLF2, AP2M1, TMEM109, SNRPB, KIAA1191, YBX1, DAG1, RPL23, TPI1, YWHAZ, EEF1A1, IRF2BP2, CD164, APH1A, RPL24, RPL41, HMGN2, RPL14
